Gene list: L-Thyroxine (sodium salt pentahydrate)_LOX-IMVI
Species: Homo sapiens
Database: Harmonizome dataset Tahoe Therapeutics Tahoe 100M Perturbation Atlas
Description: L-Thyroxine (sodium salt pentahydrate) perturbation in LOX-IMVI cell line (Tahoe Therapeutics)
Set type: drug perturbation
Association: gene-drug perturbation associations by differential expression of gene following drug perturbation
Measurement: gene expression by RNA-seq

Increased expression (100):
- AKAP12 (A-kinase anchoring protein 12)
- RPS2 (ribosomal protein S2)
- MSN (moesin)
- EFNA5 (ephrin A5)
- ERRFI1 (ERBB receptor feedback inhibitor 1)
- HIVEP2 (HIVEP zinc finger 2)
- MYO10 (myosin X)
- PBX3 (PBX homeobox 3)
- DTNA (dystrobrevin alpha)
- POTEF (POTE ankyrin domain family member F)
- MCL1 (MCL1 apoptosis regulator, BCL2 family member)
- NAV1 (neuron navigator 1)
- ASPH (aspartate beta-hydroxylase)
- EEF1A1 (eukaryotic translation elongation factor 1 alpha 1)
- CALD1 (caldesmon 1)
- RPS6 (ribosomal protein S6)
- KTN1 (kinectin 1)
- SLC2A3 (solute carrier family 2 member 3)
- NPM1 (nucleophosmin 1)
- NALF1 (NALCN channel auxiliary factor 1)
- TPM3 (tropomyosin 3)
- RBMS3 (RNA binding motif single stranded interacting protein 3)
- GAPDH (glyceraldehyde-3-phosphate dehydrogenase)
- RPS18 (ribosomal protein S18)
- GBE1 (1,4-alpha-glucan branching enzyme 1)
- APLP2 (amyloid beta precursor like protein 2)
- HSPA8 (heat shock protein family A (Hsp70) member 8)
- ZSWIM6 (zinc finger SWIM-type containing 6)
- RPL21 (ribosomal protein L21)
- PPFIBP1 (PPFIB scaffold protein 1)
- UBA6 (ubiquitin like modifier activating enzyme 6)
- RPL3 (ribosomal protein L3)
- PITPNC1 (phosphatidylinositol transfer protein cytoplasmic 1)
- MYH9 (myosin heavy chain 9)
- EGR1 (early growth response 1)
- FRMD6 (FERM domain containing 6)
- MACF1 (microtubule actin crosslinking factor 1)
- SAMD4A (sterile alpha motif domain containing 4A)
- KDM4C (lysine demethylase 4C)
- NEDD4L (NEDD4 like E3 ubiquitin protein ligase)
- ASAP1 (ArfGAP with SH3 domain, ankyrin repeat and PH domain 1)
- SDCCAG8 (SHH signaling and ciliogenesis regulator SDCCAG8)
- ETS1 (ETS proto-oncogene 1, transcription factor)
- ENO2 (enolase 2)
- MGAT5 (alpha-1,6-mannosylglycoprotein 6-beta-N-acetylglucosaminyltransferase)
- ELL2 (elongation factor for RNA polymerase II 2)
- PTPRD (protein tyrosine phosphatase receptor type D)
- BCAR3 (BCAR3 adaptor protein, NSP family member)
- RPS12 (ribosomal protein S12)
- ADAM32 (ADAM metallopeptidase domain 32)
- RPS3 (ribosomal protein S3)
- PPP3CA (protein phosphatase 3 catalytic subunit alpha)
- PPP1R15A (protein phosphatase 1 regulatory subunit 15A)
- NFAT5 (nuclear factor of activated T cells 5)
- PICALM (phosphatidylinositol binding clathrin assembly protein)
- EIF4G2 (eukaryotic translation initiation factor 4 gamma 2)
- KPNA4 (karyopherin subunit alpha 4)
- CCN2 (cellular communication network factor 2)
- FNDC3B (fibronectin type III domain containing 3B)
- SIPA1L3 (signal induced proliferation associated 1 like 3)
- SETD5 (SET domain containing 5)
- USP34 (ubiquitin specific peptidase 34)
- FOSL1 (FOS like 1, AP-1 transcription factor subunit)
- PCBP2 (poly(rC) binding protein 2)
- BNIP3 (BCL2 interacting protein 3)
- DCBLD2 (discoidin, CUB and LCCL domain containing 2)
- ZEB1 (zinc finger E-box binding homeobox 1)
- EXT1 (exostosin glycosyltransferase 1)
- TLN1 (talin 1)
- CENPF (centromere protein F)
- FMNL2 (formin like 2)
- SKIL (SKI like proto-oncogene)
- RND3 (Rho family GTPase 3)
- TRIP12 (thyroid hormone receptor interactor 12)
- MAML2 (mastermind like transcriptional coactivator 2)
- LAMC1 (laminin subunit gamma 1)
- ANO6 (anoctamin 6)
- TXNIP (thioredoxin interacting protein)
- VEGFA (vascular endothelial growth factor A)
- BRD2 (bromodomain containing 2)
- SIPA1L1 (signal induced proliferation associated 1 like 1)
- ITPR2 (inositol 1,4,5-trisphosphate receptor type 2)
- MYO1B (myosin IB)
- KIAA1328 (KIAA1328)
- ABL1 (ABL proto-oncogene 1, non-receptor tyrosine kinase)
- EFNB2 (ephrin B2)
- AGAP1 (ArfGAP with GTPase domain, ankyrin repeat and PH domain 1)
- OGT (O-linked N-acetylglucosamine (GlcNAc) transferase)
- TFPI (tissue factor pathway inhibitor)
- DOCK1 (dedicator of cytokinesis 1)
- INTS6 (integrator complex subunit 6)
- ASCC3 (activating signal cointegrator 1 complex subunit 3)
- UAP1 (UDP-N-acetylglucosamine pyrophosphorylase 1)
- SLC2A13 (solute carrier family 2 member 13)
- CRIM1 (cysteine rich transmembrane BMP regulator 1)
- RPS17 (ribosomal protein S17)
- RPS13 (ribosomal protein S13)
- EIF4G1 (eukaryotic translation initiation factor 4 gamma 1)
- ACTR3 (actin related protein 3)
- PRKCE (protein kinase C epsilon)

Decreased expression (100):
- VIM (vimentin)
- TMSB10 (thymosin beta 10)
- AHNAK (AHNAK nucleoprotein)
- ANXA2 (annexin A2)
- RPL35A (ribosomal protein L35a)
- HSPA5 (heat shock protein family A (Hsp70) member 5)
- TXNRD1 (thioredoxin reductase 1)
- PLEKHA5 (pleckstrin homology domain containing A5)
- TPT1 (tumor protein, translationally-controlled 1)
- LSAMP (limbic system associated membrane protein)
- KPNB1 (karyopherin subunit beta 1)
- HSP90B1 (heat shock protein 90 beta family member 1)
- CAVIN1 (caveolae associated protein 1)
- RPLP1 (ribosomal protein lateral stalk subunit P1)
- C2CD2 (C2 calcium dependent domain containing 2)
- GNAS (GNAS complex locus)
- RAD21 (RAD21 cohesin complex component)
- CFAP251 (cilia and flagella associated protein 251)
- ADAMTS6 (ADAM metallopeptidase with thrombospondin type 1 motif 6)
- RPS24 (ribosomal protein S24)
- KDM3A (lysine demethylase 3A)
- PGK1 (phosphoglycerate kinase 1)
- IFI16 (interferon gamma inducible protein 16)
- SRGAP1 (SLIT-ROBO Rho GTPase activating protein 1)
- TPM4 (tropomyosin 4)
- RPL23 (ribosomal protein L23)
- SCD (stearoyl-CoA desaturase)
- ARHGAP18 (Rho GTPase activating protein 18)
- LMAN1 (lectin, mannose binding 1)
- CD109 (CD109 molecule)
- RBMS1 (RNA binding motif single stranded interacting protein 1)
- MAP4 (microtubule associated protein 4)
- MCTP1 (multiple C2 and transmembrane domain containing 1)
- APP (amyloid beta precursor protein)
- PRRC2B (proline rich coiled-coil 2B)
- NTM (neurotrimin)
- CNOT2 (CCR4-NOT transcription complex subunit 2)
- SEPTIN7 (septin 7)
- VDAC1 (voltage dependent anion channel 1)
- ZFAND3 (zinc finger AN1-type containing 3)
- KIAA1217 (KIAA1217)
- BTG1 (BTG anti-proliferation factor 1)
- CANX (calnexin)
- RLF (RLF zinc finger)
- WDR43 (WD repeat domain 43)
- TNNC1 (troponin C1, slow skeletal and cardiac type)
- RPL4 (ribosomal protein L4)
- WDR45B (WD repeat domain 45B)
- KCNQ5 (potassium voltage-gated channel subfamily Q member 5)
- OSMR (oncostatin M receptor)
- COLEC10 (collectin subfamily member 10)
- ALCAM (activated leukocyte cell adhesion molecule)
- DDX5 (DEAD-box helicase 5)
- YWHAZ (tyrosine 3-monooxygenase/tryptophan 5-monooxygenase activation protein zeta)
- NSD2 (nuclear receptor binding SET domain protein 2)
- RPLP0 (ribosomal protein lateral stalk subunit P0)
- BMPR2 (bone morphogenetic protein receptor type 2)
- HLA-E (major histocompatibility complex, class I, E)
- TEX14 (testis expressed 14, intercellular bridge forming factor)
- RPL34 (ribosomal protein L34)
- SEMA4B (semaphorin 4B)
- LOC112694756 (uncharaterized LOC112694756)
- BIRC6 (baculoviral IAP repeat containing 6)
- HNRNPH1 (heterogeneous nuclear ribonucleoprotein H1)
- RBM39 (RNA binding motif protein 39)
- RTN4 (reticulon 4)
- RPS4X (ribosomal protein S4 X-linked)
- H1-0 (H1.0 linker histone)
- RPL8 (ribosomal protein L8)
- IL13RA2 (interleukin 13 receptor subunit alpha 2)
- WSB1 (WD repeat and SOCS box containing 1)
- CALM1 (calmodulin 1)
- LIMCH1 (LIM and calponin homology domains 1)
- HNRNPD (heterogeneous nuclear ribonucleoprotein D)
- LRRFIP1 (LRR binding FLII interacting protein 1)
- EMP1 (epithelial membrane protein 1)
- RPL30 (ribosomal protein L30)
- MARCKS (myristoylated alanine rich protein kinase C substrate)
- MARCHF6 (membrane associated ring-CH-type finger 6)
- SSR3 (signal sequence receptor subunit 3)
- USP3 (ubiquitin specific peptidase 3)
- HMGB1 (high mobility group box 1)
- MMP12 (matrix metallopeptidase 12)
- NAP1L1 (nucleosome assembly protein 1 like 1)
- RPS20 (ribosomal protein S20)
- CTSB (cathepsin B)
- ACTN4 (actinin alpha 4)
- SERPINE1 (serpin family E member 1)
- HSP90AA1 (heat shock protein 90 alpha family class A member 1)
- EPB41L2 (erythrocyte membrane protein band 4.1 like 2)
- NETO1 (neuropilin and tolloid like 1)
- FAM162A (family with sequence similarity 162 member A)
- PNISR (PNN interacting serine and arginine rich protein)
- LASP1 (LIM and SH3 protein 1)
- DSCAM (DS cell adhesion molecule)
- FOXP1 (forkhead box P1)
- SLC25A36 (solute carrier family 25 member 36)
- MDM2 (MDM2 proto-oncogene)
- ESM1 (endothelial cell specific molecule 1)
- RAB1A (RAB1A, member RAS oncogene family)
